Organism: Homo sapiens
Source: Harmonizome dataset LINCS L1000 CMAP Chemical Perturbation Consensus Signatures
Set type: small molecule perturbation
Association: gene-small molecule associations by differential expression of gene following small molecule perturbation
Measurement: gene expression by L1000 assay

Increased expression (285):
ELAVL1, LIPE, TCF3, EVL, DDR1, CHPF2, ABI2, GLI1, GSTM2, OTOF, PML, ZBTB7B, PLXNA3, PCDHA5, MC1R, TAF6L, ABCF2, GLP1R, LEP, TYRO3, UNC119, IHH, AGPAT3, UPK1B, HOOK2,
SLC26A2, XYLB, MGAT3, TNPO2, SHANK1, SLC7A6, SLC19A3, SEPTIN8, IBA57, ANKFY1, PRPF31, ITSN1, YIF1B, TRAM2, FSTL3, EPAS1, SLC35C1, MBL1P, POM121, IDUA, KCNIP2, MELTF, CYP4F12, PSKH1, ST3GAL2,
NPAS1, SENP3, GIPC1, MOB1A, SEMA3B, CAMKMT, STX10, RASA3, VEGFB, SH3BP2, LRFN3, FAM124B, RTEL1, TRPC4AP, CIDEC, SLC9D1, GPR173, BATF3, SACK1E, TP53I3, PTPRS, SOX4, CFAP298, UNC93B1, ARRB1,
ALDH3B1, NPR3, POMC, RFX2, IGF2-AS, LRRC41, PPIL6, AMDHD2, GSTM1, MVP, PRR7, RBBP9, ROM1, ANAPC1, RARG, PTCRA, TRPV4, VRTN, COL8A1, SAMD4B, PPP5C, ARHGEF11, PRKCG, MFAP2, PCDHB12,
RAB11FIP3, PYY2, RRP1, EHBP1, LMX1B, EPN1, AGPAT2, PLCG1, NDST1, EPB41L1, HS6ST1, CAPN5, GALK1, EPS8L2, ABR, SLC9A3, GPD1, GHSR, ME2, MDFI, SLC6A6, BAX, PNMA3, AAAS, PTGES2,
ALPP, PIGZ, DRD4, LIMK1, ARFRP1, GALNT2, CCL1, GTF2I, AGK, OR7E14P, PRMT7, WDR77, TONSL, B4GAT1, THTPA, SLC18A3, DDX51, ALDH18A1, BTNL3, NOS3, UTRN, ENTPD2, PLEKHH3, RPL39L, RFX1,
TET3, CLPP, TAOK2, MYL9, HNF1A, CDC37, ZNF324B, SCNN1B, DTX3, CAVIN2, PACS2, SLC16A5, SEMA3G, MSI1, TMEM259, COG4, RPS26, GSN, DLEC1, CRACDL, VIL1, TRPM6, DYRK1B, KCNQ1DN, PDCD11,
IBSP, FKBP5, P3H3, B3GNT3, PCDHB11, ZFHX3, ZNF219, PPP2R2D, ASAP3, DOK4, ADAM15, EHMT1, RCC1, THEMIS2, FARSA, NFKBIL1, CTIF, HR, ZNF276, PLCD1, FAM222B, STAT5B, MAPK14, PSMC3, CTF1,
TGIF2, B4GALT7, GRAP2, CBX6, PRMT2, RAPGEFL1, CDC123, MRAS, RABL6, EXOC2, PCDHB6, PBX2P1, UNC45A, POFUT1, TBC1D2, PACS1, LSM14B, ADIPOQ, SIT1, RXFP3, SH3GL1, CBARP, ATF7IP2, TDP1, AGER,
PAPPA, LZTS3, UBL4A, ACE, LFNG, TBKBP1, MEGF8, ATN1, PDLIM1, SMAD6, JADE2, KIF1C, PLIN1, LPCAT3, ROBO3, MOSPD3, MIEF1, VAPB, SYT5, GLI2, LRRC42, ZNF428, BICRA, ADPRH, GRK1,
HOXB3, GTF2F1, KDELR1, NAGLU, GDPD5, A4GALT, PRICKLE3, PALMD, IL17RC, KLK14, ME3, XRCC1, DRG2, NKX2-8, C3orf36, MAPK3, PPP6R2, NAAA, TUBA8, TCEA2, SH3BP1, PCDHB3, SLC19A1, LMO1, FTO,
LARGE1, PDE6A, SCP2, SYNPO, TCF15, CRYBB3, GUCA1B, KCNK5, ANKRD53, GPC1

Decreased expression (128):
MMP1, NUP58, MMP3, IL13RA2, CASQ2, GRM5, KLF11, GEM, ZNF280B, SLC34A1, HNRNPH2, DIO1, CHAC1, TENT5C, BIRC2, PTPRK, AIRIM, TTLL7, PTGS2, EXT1, PRKAB2, ZNF410, PSEN1, TBX3, FOXO3,
SMPX, BSDC1, DNAJB14, REN, COL15A1, MGST2, SLC2A2, SERPINE2, ATG10, IL1A, ITGA8, UBB, MYO1F, EIF1, PTTG1, NMU, FGF4, JARID2, SUPT4H1, MACO1, ARG2, SEMA3E, ZBTB11, GARS1, ATP5ME,
COL6A3, KCNE4, IFRD1, RB1CC1, RBM22, SIRT1, USP12P1, PCTP, MORC3, ACSL4, ZNF263, EIF3H, G3BP2, POLR1D, CSRNP2, COL8A2, PROX1, GABRA4, TFIP11, TSPAN5, OR7E24, SYBU, ADH6, ARL6IP1, GPR17,
NXT2, CEMIP, ASNS, FAM169A, CDC27, TRIM23, EPPIN, DNAJB4, XYLT1, MTHFD2, ZNF10, SLC38A2, NR4A2, AGO3, NID2, NEK2, SGCD, STC1, CDH13, CXCL13, CPEB3, THAP10, PLAC1, ATG2B, RAPGEF4,
FGF13, CENPU, ZCCHC8, STAG2, TRPA1, ERI2, TBC1D9, LECT2, ITIH3, BDNF, RAB5B, TPT1, CYP7B1, SIKE1, LARP6, MINPP1, RAC1, SLC6A1, HLA-F-AS1, CTH, ZNF140, MMP27, NRIP3, LDLRAD4, ITGA1,
DPM3, PHLDA1, HMGB2

Set: BRD-K03376048
